# LJP006 HS578T 3H-afatinib-10

Organism: Homo sapiens
Source: Enrichr library LINCS L1000 Chem Pert
Set type: genes differentially expressed after treatment with a drug or compound
Resource: https://clue.io/

Up-regulated or higher (51):
ARG2 ASNS ATF3 BHLHE41 CAPG CCNG1 CD55 CHAC1 CLDN3 DAPK1 DDIT3 DDIT4 DHRS2 DYRK3 EVI2A FGFR1 FTH1 GALNT6 GATA3 GDF15 HMOX1 HSPA6 IDH1 IFRD1 ITM2A
ITM2C KRT7 LPAR6 LTF MAL MATN2 ME1 MS4A6A NFIL3 NIBAN1 OAS1 PAN2 PLAT PTN QPRT RBM6 RCBTB2 RGS2 SCUBE2 SLC38A1 STXBP2 TCIM TNFAIP2 TRIB3 TSC22D3
UCP2

Down-regulated or lower (53):
- ADIRF (adipogenesis regulatory factor)
- ADRB2 (adrenoceptor beta 2)
- AREG (amphiregulin)
- ARPP19 (cAMP regulated phosphoprotein 19)
- AUTS2 (activator of transcription and developmental regulator AUTS2)
- BEX1 (brain expressed X-linked 1)
- CCL2 (C-C motif chemokine ligand 2)
- CCNE2 (cyclin E2)
- CEACAM6 (CEA cell adhesion molecule 6)
- CEMIP2 (cell migration inducing hyaluronidase 2)
- DLX2 (distal-less homeobox 2)
- DLX5 (distal-less homeobox 5)
- DSG3 (desmoglein 3)
- EDN1 (endothelin 1)
- EMP1 (epithelial membrane protein 1)
- ENPP2 (ectonucleotide pyrophosphatase/phosphodiesterase 2)
- EREG (epiregulin)
- FGF13 (fibroblast growth factor 13)
- GNG11 (G protein subunit gamma 11)
- ID1 (inhibitor of DNA binding 1)
- IER3 (immediate early response 3)
- JMJD6 (jumonji domain containing 6, arginine demethylase and lysine hydroxylase)
- KRT14 (keratin 14)
- KRT6A (keratin 6A)
- KRT6B (keratin 6B)
- LAMA3 (laminin subunit alpha 3)
- LAPTM4B (lysosomal protein transmembrane 4 beta)
- LMO3 (LIM domain only 3)
- LRIG1 (leucine rich repeats and immunoglobulin like domains 1)
- MAFF (MAF bZIP transcription factor F)
- MAGEA3 (MAGE family member A3)
- MAGEA6 (MAGE family member A6)
- MMD (monocyte to macrophage differentiation associated)
- MMP9 (matrix metallopeptidase 9)
- MT1X (metallothionein 1X)
- NRN1 (neuritin 1)
- NTS (neurotensin)
- PLS3 (plastin 3)
- PPBP (pro-platelet basic protein)
- PPIF (peptidylprolyl isomerase F)
- PRRG1 (proline rich and Gla domain 1)
- SDC4 (syndecan 4)
- SELENOP (selenoprotein P)
- SERPINB2 (serpin family B member 2)
- SERPINI1 (serpin family I member 1)
- SFRP1 (secreted frizzled related protein 1)
- SFTPA2 (surfactant protein A2)
- SFTPB (surfactant protein B)
- STAT3 (signal transducer and activator of transcription 3)
- THBS1 (thrombospondin 1)
- TIPARP (TCDD inducible poly(ADP-ribose) polymerase)
- VCAN (versican)
- ZBTB16 (zinc finger and BTB domain containing 16)
